Set: GSE111247 2 V 12 TEMOZOLOMIDE HUMAN
Species: Homo sapiens
Database: Enrichr library RummaGEO DrugPerturbations 2025
Study: GSE111247
Set type: genes differentially expressed after treatment with a drug or compound
Resource: https://rummageo.com/

Up-regulated or higher (13):
- CKM (creatine kinase, M-type)
- CNTN4 (contactin 4)
- FOSB (FosB proto-oncogene, AP-1 transcription factor subunit)
- GIMAP6 (GTPase, IMAP family member 6)
- H1-6 (H1.6 linker histone, cluster member)
- KLF18 (KLF transcription factor 18)
- MYO1G (myosin IG)
- RRH (retinal pigment epithelium-derived rhodopsin homolog)
- SAA2 (serum amyloid A2)
- TBC1D28 (TBC1 domain family member 28)
- TIMP4 (TIMP metallopeptidase inhibitor 4)
- TNS4 (tensin 4)
- TREML1 (triggering receptor expressed on myeloid cells like 1)

Down-regulated or lower (11):
ATP2B3, ATP5MGL, CAGE1, CFHR1, FHIP2A, GBX1, H3C7, OR7D4, SLC22A16, TEDDM1, ZFP14
